Set: CPC006 MDST8 6H-gw 843682x-10.0
Species: Homo sapiens
Database: Enrichr library LINCS L1000 Chem Pert
Set type: genes differentially expressed after treatment with a drug or compound
Resource: https://clue.io/

Up-regulated or higher (58):
- HESX1 (HESX homeobox 1)
- DICER1 (dicer 1, ribonuclease III)
- MICALL1 (MICAL like 1)
- CD33 (CD33 molecule)
- CD6 (CD6 molecule)
- GPX1 (glutathione peroxidase 1)
- COL11A2 (collagen type XI alpha 2 chain)
- BLNK (B cell linker)
- MBNL1 (muscleblind like splicing regulator 1)
- BLOC1S1 (biogenesis of lysosomal organelles complex 1 subunit 1)
- ALDH7A1 (aldehyde dehydrogenase 7 family member A1)
- DLD (dihydrolipoamide dehydrogenase)
- CGREF1 (cell growth regulator with EF-hand domain 1)
- FN1 (fibronectin 1)
- KLK3 (kallikrein related peptidase 3)
- ASGR2 (asialoglycoprotein receptor 2)
- BAHCC1 (BAH domain and coiled-coil containing 1)
- BPESC1 (blepharophimosis, epicanthus inversus and ptosis candidate 1)
- RENBP (renin binding protein)
- AQP9 (aquaporin 9)
- DENR (density regulated re-initiation and release factor)
- RAB11FIP2 (RAB11 family interacting protein 2)
- ATP9A (ATPase phospholipid transporting 9A)
- ARHGEF10 (Rho guanine nucleotide exchange factor 10)
- RB1 (RB transcriptional corepressor 1)
- BAD (BCL2 associated agonist of cell death)
- CNGB3 (cyclic nucleotide gated channel subunit beta 3)
- UBQLN2 (ubiquilin 2)
- AVL9 (AVL9 cell migration associated)
- C10orf95 (chromosome 10 open reading frame 95)
- EPB41L1 (erythrocyte membrane protein band 4.1 like 1)
- IGHM (immunoglobulin heavy constant mu)
- LSM14A (LSM14A mRNA processing body assembly factor)
- HSPH1 (heat shock protein family H (Hsp110) member 1)
- FGA (fibrinogen alpha chain)
- DUSP1 (dual specificity phosphatase 1)
- GRID2 (glutamate ionotropic receptor delta type subunit 2)
- APBB2 (amyloid beta precursor protein binding family B member 2)
- QTGAL (queuosine-tRNA galactosyltransferase)
- DVL1 (dishevelled segment polarity protein 1)
- FOXJ3 (forkhead box J3)
- ITPR1 (inositol 1,4,5-trisphosphate receptor type 1)
- CHRNG (cholinergic receptor nicotinic gamma subunit)
- CLDN7 (claudin 7)
- PSMA7 (proteasome 20S subunit alpha 7)
- AP3S2 (adaptor related protein complex 3 subunit sigma 2)
- NTRK2 (neurotrophic receptor tyrosine kinase 2)
- ARHGAP25 (Rho GTPase activating protein 25)
- SMARCD2 (SWI/SNF related BAF chromatin remodeling complex subunit D2)
- GP2 (glycoprotein 2)
- DHRS11 (dehydrogenase/reductase 11)
- POLE2 (DNA polymerase epsilon 2, accessory subunit)
- DNPEP (aspartyl aminopeptidase)
- RBMS1 (RNA binding motif single stranded interacting protein 1)
- GINS3 (GINS complex subunit 3)
- LMO4 (LIM domain only 4)
- EGFR (epidermal growth factor receptor)
- COBLL1 (cordon-bleu WH2 repeat protein like 1)

Down-regulated or lower (76):
- ABCG1 (ATP binding cassette subfamily G member 1)
- ACAA2 (acetyl-CoA acyltransferase 2)
- AKAP13 (A-kinase anchoring protein 13)
- ALDH9A1 (aldehyde dehydrogenase 9 family member A1)
- ALDOA (aldolase, fructose-bisphosphate A)
- ANKRD12 (ankyrin repeat domain 12)
- AOX1 (aldehyde oxidase 1)
- AP2S1 (adaptor related protein complex 2 subunit sigma 1)
- ARHGEF17 (Rho guanine nucleotide exchange factor 17)
- ARID4B (AT-rich interaction domain 4B)
- ARL4C (ARF like GTPase 4C)
- ARSD (arylsulfatase D)
- ATP5MJ (ATP synthase membrane subunit j)
- ATXN10 (ataxin 10)
- BAG3 (BAG cochaperone 3)
- CACNA1I (calcium voltage-gated channel subunit alpha1 I)
- CALM1 (calmodulin 1)
- CALU (calumenin)
- CALY (calcyon neuron specific vesicular protein)
- CAPN10 (calpain 10)
- CBLB (Cbl proto-oncogene B)
- CCDC91 (coiled-coil domain containing 91)
- CD81 (CD81 molecule)
- CDC14B (cell division cycle 14B)
- CLEC1B (C-type lectin domain family 1 member B)
- CNOT8 (CCR4-NOT transcription complex subunit 8)
- CRBN (cereblon)
- DICER1 (dicer 1, ribonuclease III)
- DNPH1 (2'-deoxynucleoside 5'-phosphate N-hydrolase 1)
- DYNC1LI2 (dynein cytoplasmic 1 light intermediate chain 2)
- ENPP1 (ectonucleotide pyrophosphatase/phosphodiesterase 1)
- EP300 (EP300 lysine acetyltransferase)
- EPHX2 (epoxide hydrolase 2)
- FSD1 (fibronectin type III and SPRY domain containing 1)
- FZD7 (frizzled class receptor 7)
- GCLC (glutamate-cysteine ligase catalytic subunit)
- GP2 (glycoprotein 2)
- GRIN1 (glutamate ionotropic receptor NMDA type subunit 1)
- GYG2 (glycogenin 2)
- HEBP1 (heme binding protein 1)
- HFE (homeostatic iron regulator)
- HLA-DRA (major histocompatibility complex, class II, DR alpha)
- HLF (HLF transcription factor, PAR bZIP family member)
- HLTF (helicase like transcription factor)
- HUNK (hormonally up-regulated Neu-associated kinase)
- HUS1 (HUS1 checkpoint clamp component)
- IFI44L (interferon induced protein 44 like)
- IFT122 (intraflagellar transport 122)
- IFT81 (intraflagellar transport 81)
- IL6ST (interleukin 6 cytokine family signal transducer)
- KBTBD2 (kelch repeat and BTB domain containing 2)
- KIR3DL1 (killer cell immunoglobulin like receptor, three Ig domains and long cytoplasmic tail 1)
- LAMB4 (laminin subunit beta 4)
- LARP1 (La ribonucleoprotein 1, translational regulator)
- LDB3 (LIM domain binding 3)
- LIMK1 (LIM domain kinase 1)
- MAPKBP1 (mitogen-activated protein kinase binding protein 1)
- MOG (myelin oligodendrocyte glycoprotein)
- MPP3 (MAGUK p55 scaffold protein 3)
- NOX4 (NADPH oxidase 4)
- NR2E3 (nuclear receptor subfamily 2 group E member 3)
- P2RY13 (purinergic receptor P2Y13)
- PDGFRA (platelet derived growth factor receptor alpha)
- PEX1 (peroxisomal biogenesis factor 1)
- PRLH (prolactin releasing hormone)
- PRNP (prion protein (Kanno blood group))
- PTN (pleiotrophin)
- SLC26A1 (solute carrier family 26 member 1)
- TAPBPL (TAP binding protein like)
- TDRD3 (tudor domain containing 3)
- TJP1 (tight junction protein 1)
- TMEM109 (transmembrane protein 109)
- TMT1A (thiol methyltransferase 1A)
- WASF3 (WASP family member 3)
- ZNF783 (zinc finger protein 783)
- ZNHIT6 (zinc finger HIT-type containing 6)
